# GATA1 KD MOUSE GSE2527 CREEDSID GENE 108 UP

Organism: Mus musculus (genes given as human orthologs)
Source: ChEA3 benchmark signatures
Content: genes that go up after a single transcription factor is knocked out, knocked down or overexpressed (GEO study)

Genes (185):
RPL3, EEF1A1, RPL32, RPL12, PDCD4, RPS28, RPS29, RPS8, SLC25A11, SARS1, PLCG2, ETFB, EIF4A1, CSGALNACT2, SLCO4A1, MT2A, KCTD12, RPL22, RASGEF1B, RANBP1, MACROH2A1, EIF3F, ANP32B, TGM2, RPL37A,
RPS21, PHGDH, RPL26, RPL23, PSAT1, HNRNPA0, PRKG1, SLCO2B1, CNBP, ANGPT1, MTMR9, RPL9, RPLP2, RPL35, POLR1D, BNIP3, COX7A2L, IMPDH2, MEGF10, GATA2, AHI1, RPN1, ALOX5, HMGB3, RPL27,
RPL34, RPL5, EEF1G, NOP56, RPL11, RPLP1, NAP1L1, SORD, RPL7, SNHG8, RPSA, HSPD1, NOP10, CCT2, RPS24, PIGQ, GCSAM, SNRPG, LARP1, RPS3, FUT8, RPL19, MIF, LMO2, RBBP7,
RPS14, RPS15, IDH3G, TOMM20, SRSF6, LARS1, C1GALT1, HSPA1B, TCP1, RHEB, EBI3, RPL18A, RPS7, RPLP0, PPIA, RPS25, RNF145, NEAT1, ABCG2, RPL28, FAU, CD52, CAP1, EIF3C, SNRPB,
RPL23A, VPS33B, NINJ1, RPL36A, EEF2, EIF3D, RPL35A, NEDD4, RPL13, CBFB, PTMA, RPL10A, FAT1, RILPL2, STARD10, RPS27L, RPS5, MT1A, RPL7A, PABPN1, NPM1, SPNS2, C1QBP, EIF5A, EEF1B2,
RPL14, LAT, EIF4B, PABPC4, RPL27A, RPL18, MTHFD2, CALM2, TSPAN4, RPL10, RPS10, GAPDH, NACA, RGS1, SET, APOE, UBA52, ERO1A, SRRM2, RPS9, RPL36, APEX1, SRM, RPS26, RPS11,
PGK1, CITED2, RCC2, ATP5F1A, NARS1, MYCN, RPL15, RBPJ, CASP2, IFI27, CKS1B, RPS17, ITGA2B, ATF5, PEBP1, SLC18A2, RPS2, RPL8, ASNS, HPRT1, RPL4, UBALD2, PGAM1, RPS23, RPL6,
EIF3E, CDKN1A, IARS1, RPL13A, CRLF3, RPS27A, RPL38, LILRB4, CDK2AP1, RACK1
